# Fenoldopam

Organism: Homo sapiens
Source: Harmonizome dataset DeepCoverMOA Drug Mechanisms of Action
Set type: drug perturbation
Association: gene-small molecule associations by differential expression of gene following small molecule perturbation
Measurement: protein expression by mass spectrometry

A benzazepine that has formula C16H16ClNO3. (Chemical Entities of Biological Interest Ontology, CHEBI_5002)

High expression (100):
GPAT4, HMOX1, AZGP1, TRAF3IP2, TRPM7, TTPA, FBXO41, TTLL4, EID2, SNAP91, ZNF624, SGMS2, FJX1, LIX1L, FBXL15, IFIT1, FLYWCH1, IREB2, CMPK2, KCTD17, COL17A1, BMPR1A, ZFP30, EPB41L5, ATXN1L,
ASTE1, SLC2A13, GPR161, TTLL5, SLC27A3, NCKAP5L, SEMA6B, PCSK9, SGO1, AASDH, PHLPP2, ZNF618, RELCH, MKX, BAHCC1, RNF138, SLC6A8, UBXN2A, TTN, SUSD2, UTP14C, ZNF320, RP9, UTP23, ADAM22,
HEXD, NEIL3, CRIM1, EYS, BMP8A, TGFBR1, H3C1, ANKRD10, PARP16, PAFAH1B2, RPGR, FAM241B, MNT, ADM, TRAK2, PIP5K1A, TSR2, STK40, DEPDC1, N4BP3, DUS4L, COL6A3, FICD, GPATCH3, DCLRE1A,
SERPINE1, DNAAF2, PLEKHA7, F3, TYW1, MRPS24, HPSE, JMJD4, HELB, NOVA2, RAD54L, SORT1, DAPK2, CDKN3, MED10, ZNF485, GAS2L3, TTC17, DOCK11, TXNDC16, BMP4, ZBED8, GABPB2, ERVMER34-1, ARHGEF3

Low expression (100):
- FGB (fibrinogen beta chain)
- HSP90AB4P (heat shock protein 90 alpha family class B member 4, pseudogene)
- ADCK1 (aarF domain containing kinase 1)
- BACH1 (BTB domain and CNC homolog 1)
- USP27X (ubiquitin specific peptidase 27 X-linked)
- HSP90AB3P (heat shock protein 90 alpha family class B member 3, pseudogene)
- AASS (aminoadipate-semialdehyde synthase)
- CENPO (centromere protein O)
- PLEKHN1 (pleckstrin homology domain containing N1)
- RUSC2 (RUN and SH3 domain containing 2)
- PIP4P2 (phosphatidylinositol-4,5-bisphosphate 4-phosphatase 2)
- DAP (death associated protein)
- FN1 (fibronectin 1)
- ABLIM2 (actin binding LIM protein family member 2)
- AGTPBP1 (ATP/GTP binding carboxypeptidase 1)
- AGPAT4 (1-acylglycerol-3-phosphate O-acyltransferase 4)
- TMSB10 (thymosin beta 10)
- ANO8 (anoctamin 8)
- MKNK2 (MAPK interacting serine/threonine kinase 2)
- BACE2 (beta-secretase 2)
- CPN1 (carboxypeptidase N subunit 1)
- ABCA12 (ATP binding cassette subfamily A member 12)
- ONECUT2 (one cut homeobox 2)
- ERCC6 (ERCC excision repair 6, chromatin remodeling factor)
- COL1A1 (collagen type I alpha 1 chain)
- TC2N (tandem C2 domains, nuclear)
- TMC4 (transmembrane channel like 4)
- GTF2A1 (general transcription factor IIA subunit 1)
- PTTG1IP (PTTG1 interacting protein)
- MYO15A (myosin XVA)
- LYPD3 (LY6/PLAUR domain containing 3)
- RNF220 (ring finger protein 220)
- SYTL2 (synaptotagmin like 2)
- MROH6 (maestro heat like repeat family member 6)
- FAAH (fatty acid amide hydrolase)
- ZNF524 (zinc finger protein 524)
- CLCN3 (Cl-/H+ antiporter 3)
- EIF3C (eukaryotic translation initiation factor 3 subunit C)
- SLC44A2 (solute carrier family 44 member 2 (CTL2 blood group))
- HBA1 (hemoglobin subunit alpha 1)
- KLHL20 (kelch like family member 20)
- SPCS1 (signal peptidase complex subunit 1)
- REPS2 (RALBP1 associated Eps domain containing 2)
- MEX3C (mex-3 RNA binding family member C)
- TMC5 (transmembrane channel like 5)
- PGGHG (protein-glucosylgalactosylhydroxylysine glucosidase)
- FGFBP1 (fibroblast growth factor binding protein 1)
- AMDHD1 (amidohydrolase domain containing 1)
- NUCB2 (nucleobindin 2)
- CNIH4 (cornichon family member 4)
- AGAP2 (ArfGAP with GTPase domain, ankyrin repeat and PH domain 2)
- TFCP2L1 (transcription factor CP2 like 1)
- PDGFRL (platelet derived growth factor receptor like)
- GALNT3 (polypeptide N-acetylgalactosaminyltransferase 3)
- PLEK (pleckstrin)
- MRPS18C (mitochondrial ribosomal protein S18C)
- GPAA1 (glycosylphosphatidylinositol anchor attachment 1)
- NHLRC3 (NHL repeat containing 3)
- ZNF518B (zinc finger protein 518B)
- BOLA1 (bolA family member 1)
- SERPINB8 (serpin family B member 8)
- NDOR1 (NADPH dependent diflavin oxidoreductase 1)
- USP48 (ubiquitin specific peptidase 48)
- VWA5B2 (von Willebrand factor A domain containing 5B2)
- NLRC3 (NLR family CARD domain containing 3)
- ADIRF (adipogenesis regulatory factor)
- TMUB2 (transmembrane and ubiquitin like domain containing 2)
- CEP85L (centrosomal protein 85L)
- SARDH (sarcosine dehydrogenase)
- NDFIP1 (Nedd4 family interacting protein 1)
- CDC26 (cell division cycle 26)
- ADSS1 (adenylosuccinate synthase 1)
- ACAP3 (ArfGAP with coiled-coil, ankyrin repeat and PH domains 3)
- MANEA (mannosidase endo-alpha)
- CLGN (calmegin)
- TPGS2 (tubulin polyglutamylase complex subunit 2)
- COL14A1 (collagen type XIV alpha 1 chain)
- GGT7 (gamma-glutamyltransferase 7)
- U2AF1 (U2 small nuclear RNA auxiliary factor 1)
- CCDC167 (coiled-coil domain containing 167)
- C6orf141 (chromosome 6 open reading frame 141)
- TGFB1I1 (transforming growth factor beta 1 induced transcript 1)
- MT1F (metallothionein 1F)
- LMAN2 (lectin, mannose binding 2)
- LOXL2 (lysyl oxidase like 2)
- BCLAF3 (BCLAF1 and THRAP3 family member 3)
- LASP1 (LIM and SH3 protein 1)
- CEP44 (centrosomal protein 44)
- CCDC9B (coiled-coil domain containing 9B)
- ABHD14A (abhydrolase domain containing 14A)
- ABHD4 (abhydrolase domain containing 4, N-acyl phospholipase B)
- FAM185A (family with sequence similarity 185 member A)
- PLEKHJ1 (pleckstrin homology domain containing J1)
- USP43 (ubiquitin specific peptidase 43)
- FTH1 (ferritin heavy chain 1)
- SDHAF4 (succinate dehydrogenase complex assembly factor 4)
- CASP10 (caspase 10)
- ZNF22 (zinc finger protein 22)
- USP19 (ubiquitin specific peptidase 19)
- CES3 (carboxylesterase 3)

Link: https://pubchem.ncbi.nlm.nih.gov/compound/3341
